Organism: Rattus norvegicus
Source: Enrichr library DrugMatrix
Set type: genes differentially expressed in rat or human cells and tissues after a compound
Resource: https://ntp.niehs.nih.gov/drugmatrix/

Up-regulated or higher (284):
Abcc2, Abcc6, Abhd8, Abi1, Abtb2, Acad8, Acadm, Acads, Acox1, Acsl1, Acy1, Adi1, Adora3, Adra1b, Adra2b, Agpat2, Ahcy, Akr1c14, Akr1d1, Aldh3a2, Apoa2, Apoa5, Apoc1, Apoe, Araf,
Arap1, Arf4, Arf5, Asgr2, Asic3, Aspg, Asxl1, Tat, Atp1b1, Atp5mc2, Azgp1, Baat, Babam2, Banf1, Bcap31, Bola3, Bsg, C4bpa, C4bpb, C5h1orf210, Canx, Capn15, Cbs, Cd1d1, Cd63,
Cdh17, Ceacam1, Ceacam9, Cebpa, Cept1, CES5, Cfi, Chst10, Cldn3, Clec4f, Clk4, Cltc, Comt, Copa, Cops4, Cops9, Cox18, Cpn1, Csad, Ctdsp1, Ctsc, Cyb5a, Cyp1b1, Cyp2c11, Cyp2c6,
Cyp2f4, Cyp3a18, Cyp3a23-3a1, Cyp7a1, Dapk1, Dcxr, Depp1, Dhtkd1, Dmgdh, Dnpep, Dohh, Dpyd, Dsp, Dusp2, Dusp7, Eif4a1, Emc10, Enpp1, Ephx2, Faap24, Fads1, Fahd2a, Fgf9, Fkbp1a, Foxa3,
Ftcd, G0s2, Gck, Ghdc, Gjb1, Gldc, Glod5, Gls2, Gpat4, Grn, Gstm1, Gstt3, Gypc, Hadh, Hal, Herpud1, Hikeshi, HIST1H4B, Hmga2, Hmgcr, Hp, Hpn, Hrg, Hsd17b2, Hsd17b6,
HSD3B, Hspa5, Hspa8, Hspb8, Ibsp, Inhbe, Insig2, Isca2, Katnbl1, Kcna2, Kdelr1, Khk, Pnp, Klkb1, Kmt2b, Kti12, Lamp1, Lcat, Ldhal1, LOC120101643, Lrp11, Mag, Mal2, Maob, Map2k5,
Mbd3, Mgat1, Mgat3, Mmp2, Mpst, Mrps5, Msmo1, Msrb1, Mst1, Myh9, Nedd8, Nherf1, Nlgn2, Nme3, Npc2, Nptxr, Nsdhl, Oaf, P4hb, Pabir1, Papss1, Pbld1, Pcmtd2, Pcsk7, Pdia4,
Pecr, Pef1, Perp, Pgk1, Pgrmc1, Phb2, Phlda3, Pitpnb, Pkdcc, Pklr, Pld2, Plekhb2, Plg, Plrg1, Polg2, Pon2, Popdc2, Ppif, Ppm1f, Ppp1cc, Ppp1r3c, Ppp2ca, Ppp4r3a, Prps1, Psma1,
Psmb7, Psmd5, Psme1, Rab5if, Rack1, Raly, Rbm8a, Rbp1, Retsat, Rfc2, Rfk, Rnd2, Rpl10, Rpl10a, Rpl12, Rpsa, Rrp7a, Sars1, Sc5d, Scn4a, Sds, Sec11a, Sec22b, Selenbp1, Selenop,
Sephs2, Serpina11, Serpina3c, Serpina3m, Serpina3n, Serpind1, Serpini2, Sert1, Shmt2, Sigmar1, Slc16a1, Slc22a1, Slc25a3, Slc27a2, Slc2a2, Slc31a1, Slco1a1, Slpi, Smad5, Smco4, Smim14, Snrnp25, Snx3, Srd5a1, Srm,
Srsf11, Stac3, Stat2, Stbd1, Stmp1, SULT1C1, Sult1e1, Sult2a1, Tacr1, Taldo1, Tars1, Tcp1, Tfg, Tfrc, Thbs4, Timm13, Tln2, Tm4sf4, Tmed2, Tmem14c, Tmem223, Tnf, Trim28, Trnt1, Tsc22d1,
Tsku, Tubb4b, Uso1, Usp18, Vamp4, Vkorc1, Vps51, Vtn, Zfp260

Down-regulated or lower (316):
A2m, Abca1, Abcb11, Acaa1b, Acaa2, Acadl, Acat1, Acox2, Acsl4, Adamtsl4, Adh1c, Adh4, Adhfe1, Adora1, Adtrp, Agt, Aif1, Ak3, Akr7a3, Alad, Alb, Aldh6a1, Amfr, Ammecr1l, Anapc11,
Ang, Apcs, Apoa1, Arg1, As3mt, Atp5f1a, Atp5f1c, Atp5f1d, Atp5mc1, Atp5mc3, Atp5mf, Atp5po, Atp6v0b, Bach1, Baz1b, Bkgd, Bnip3l, Btf3, C2, C3, C9, Ca3, Carhsp1, Cavin3, Cbr4,
Ccl6, Ccs, Cd14, Cd302, Cd99l2, Cdc50a, Cdh1, Cdo1, Cfl1, Chdh, Chpt1, Churc1, Cib2, Cideb, Cisd1, Clpx, Clu, Col18a1, Copb2, Coq3, Cox7b, Cp, Cpb2, Cpeb4, Cr1l,
Creg1, Csde1, Cstb, Cul3, Cxcl1, Cxcl12, Cycs, Cyp2c22, Cyp2e1, Cyp51, Ddc, Decr1, Dpagt1, Echdc2, Eef1b2, Eef1g, Eef2, Egfr, Eif2s1, Eif2s2, Eif3h, Emc3, Enpp2, Enpp3, Ephx1,
Erlin1, Etfb, Etnk1, F10, Fabp1, Fabp7, Fads2, Fam162a, Fbxo9, Fcgrt, Fcna, Fetub, Fgb, Fkbp11, Fmo1, Fndc3a, Fth1, Fuca1, G6pc1, Gbe1, Gc, Gch1, Gchfr, Gdf15, Gnmt,
Grhpr, Gspt1, Gsta2, Gsta3, Gys2, Hacl1, Hao2, Hdip1, Hhex, Hmgb1, Hmgn1, Hnrnpk, Hypk, Icam1, Inmt, Itih4, Itpa, Ivd, Jade1, Kat2b, Kdelr2, Klf9, Lamtor2, Lhpp, Lipc,
LOC679725, Lrp1, Lrpprc, Ltap1, Luc7l2, Lypla1, Manf, Marchf6, Mcee, Mgat4b, Mgmt, Mgst1, Mif, Mpnd, Mrpl16, Mrpl27, Mrpl30, Mrpl32, Mrpl43, Mrpl53, Mrps28, Mrps35, Mtarc2, Mtch2, Mtss1,
Naxe, Ndufa3, Ndufa5, Ndufb11, Ndufb7, Ndufb8, Ndufs2, Ndufv2, Nfe2l2, Nit2, Nme2, Nqo1, Nrep, Nsun2, Optn, Osgin1, Pacc1, Pah, Papss2, Park7, Pccb, Pck1, Pemt, Pfkfb1, Pgap6,
Pigr, Plpp3, Pmvk, Pnpla2, Pnpt1, Pc, Pon1, Ppp1ca, Prdx1, Prkd3, Prodh1, Prodh2, Prph, Psma6, Psmb4, Psmb9, Psme4, Psmg1, Ptgr1, Pts, Pxmp2, Pyroxd2, Rab38, Ran, Rarres2,
Reep6, Reln, Rfc1, RGD1309362, RGD1561181, RGD1565157, RGD1565889, Rida, Rnase4, Rnf10, Rnf128, Rnf19a, Rnls, Rpl21, Rpl23, Rpl29, Rpl32, Rpl35a, Rpl39, Rpl6, Rps10, Rps11, Rps17, Rps19, Rps20,
Rps3a, Rps8, Sar1b, Scp2, Sdc2, Sdhb, Sec23b, Selenoh, Serpina10, Serping1, Slc10a1, Slc19a2, Slc25a30, Slco2b1, Smpd1, Sod1, Son, Sparc, Spcs3, Spp2, St3gal6, Stap2, Stard10, Stt3b, Sub1,
Sult1a1, Swi5, Tbca, Tgoln2, Timm8a1, Tm9sf2, Tmbim6, Tmed7, Tmem126a, Tmem150a, Tmem176a, Tmem208, Tmem218, Tmem256, Tmem50a, Tnfrsf1a, Tnfsf12, Tpt1, Trak1, Trap1, Trpm7, Tspan31, Tst, Ttn, Tuba1b,
Txn1, Ube2r2, Ubl3, Ugt2b15, Upb1, Uqcc2, Uqcrh, Urah, Urod, Use1, Vegfa, Washc3, Wdr11, Yipf1, Zfand6, Zfp36l1

Set: Doxycycline-14 mg/kg in Water-Rat-Liver-0.25d
